SOX2 DEFICIENCY HUMAN GSE42937 CREEDSID GENE 346 UP
Homo sapiens, ChEA3 benchmark signatures

Content: genes that go up after a single transcription factor is knocked out, knocked down or overexpressed (GEO study)

Genes (275):
ABCG2, ABI3BP, ABRA, ACMSD, ACSBG2, ADAMTSL3, ADGRF5, ADGRL3, AGR3, ALLC, ANKRD30BP3, ANKRD31, ANKRD45, APOBEC3B, ARHGAP31, ARHGEF6, ARL9, ATP2A3, BAZ2B, BCL2A1, BEX4, BHLHA9, C1QA, C1QTNF3, C4BPB,
CABS1, CACNG3, CASQ1, CCDC62, CCL28, CCL4, CCNA1, CEL, CENATAC, CFAP53, CFHR3, CHAD, CHIAP2, CHRNA6, CLDN20, CLEC6A, CLUL1, CNGA4, CNTN1, CPA6, CRYGD, CST11, CXXC1P1, CYP4A22, CYP4Z1,
CYP4Z2P, CYTIP, DEFB119, DIAPH2-AS1, DKK4, DLGAP3, DNAJB9, DNAJC5B, DNTT, DTHD1, ECEL1P2, ELAVL3, EML2, ENAM, ENHO, ENPP2, ERICH6, ERVH48-1, EVI2B, FAM131C, FAM230B, FAM27E5, FGF1, FGF13, FGL1,
FLRT2, FOS, FSCB, GABARAPL3, GALNT3, GCNT4, GDF15, GDPD3, GDPGP1, GEM, GIPC3, GLRA1, GPATCH3, GPR146, GPR174, GPR45, GPR68, GRIA2, H1-10-AS1, HAND2-AS1, HOOK1, HORMAD2, HSD17B11, HSD17B6, HSPA7,
HSPB8, HTN3, IBA57, IDI2, IDO1, IER3, IGHG4, IGSF5, IKBKG, IL33, IQCF2, KCNE2, KIAA1210, KLF10, KLRC4-KLRK1, KRTAP10-5, KRTAP12-1, LAMP5, LGALS9, LINC00526, LINC00994, LRCH2, LRRC74A, LY75-CD302, LYRM9,
MAGEB1, MAP3K8, MAP7, MED27, MET, METTL21EP, MICB, MIR132, MIR30B, MIR34C, MIR495, MIR519B, MIR7-2, MLLT11, MORC2-AS1, MPV17L, MTNR1A, MYLIP, NEUROD6, NPY1R, NPY5R, NSG1, NTF3, NUAK2, OLFML3,
OPRPN, OR10J5, OR11H4, OR1E2, OR1J4, OR1S2, OR2A2, OR2D3, OR2T11, OR4D11, OR4K13, OR4N3P, OR4X2, OR51L1, OR52E6, OR52N4, OR5A2, OR5B3, OR6C76, OR8H2, ORM1, OVCH1, PAGR1, PDE5A, PFKFB4,
PLAC9, PLCB1, PMEPA1, POU1F1, PPEF2, PPL, PPM1H, PRAMEF2, PRAMEF6, PROM1, PROX2, PSMB11, PTH, RAB42, RAD9B, RARB, RBM11, RBM43, RBMY1A1, RCVRN, REM1, RFPL1, RFTN2, RGS6, RNF217,
RNU5A-1, RNU5B-1, RPL34-DT, RTBDN, SCARNA4, SEMG2, SEPSECS, SERPINB3, SERPINB4, SGK1, SLC15A1, SLC27A2, SLC5A9, SLCO1B7, SLCO6A1, SMAD5-AS1, SNORA16A, SNORA2A, SNORA74A, SNORD113-4, SNORD116-13, SNORD116-29, SNORD7, SNX29P2, SORCS3,
SOX14, SPARC, SPINT3, STEAP1B, STPG1, SUMO1P3, SUPT20HL2, SYT11, TAAR3P, TAS2R8, TEX14, TFAP2C, TLL2, TMED6, TMEM156, TMEM229B, TMEM74B, TMIE, TPH1, TPH2, TPRG1, TRAPPC2, TRERF1, TRIM31, TRIM49C,
TRPV6, TSNARE1, TSTD1, TTC23L, TULP2, UGT2B7, UIMC1, VCAN, VTRNA1-3, ZC2HC1B, ZC3H10, ZDHHC11, ZFP30, ZNF114, ZNF141, ZNF300P1, ZNF404, ZNF57, ZNF610, ZNF737, ZNF791, ZNF799, ZNF865, ZPBP, ZSCAN4
